Set: Buspirone-196 mg/kg in CMC-Rat-Heart-5d
Species: Rattus norvegicus
Database: Enrichr library DrugMatrix
Set type: genes differentially expressed in rat or human cells and tissues after a compound
Resource: https://ntp.niehs.nih.gov/drugmatrix/

Up-regulated or higher (295):
Ackr3, Suclg1, Gipc2, Slc25a3, Ankrd13c, Uqcrh, Polr2f, Tspan12, Sod1, Etfb, Derl1, Hadhb, Chordc1, Sgcb, Nudt7, Retreg1, Cd36, Ugp2, Ldaf1, Bzw2, Cept1, Dock9, Pfdn2, Acy1, Txndc12,
Phb2, Mfn1, Hprt1, Egln1, Zfp638, Pitpnb, Wdr1, Btg2, Clic5, Mpc1, Zfp36, Depp1, Ndufv2, Slc25a30, Cryab, Cxcl11, Wsb2, Cycs, Bag3, Nme2, Nexn, Nomo1, Chmp5, Myl3, Cyb5b,
Shmt2, Lrpprc, Rps17, Hddc3, Sod2, Lhfpl6, Timm23, Atp5po, Bola1, Crym, Tgoln2, Mphosph8, Babam2, Cav3, Bcap31, Dusp5, Nnt, Csrp3, Timm10, Timm17a, Sdcbp, Fhl2, Pdp1, Hnrnpm, Rbpms2,
Cops9, Rnpep, Rps5, Mfn2, Esd, Mrfap1, Fos, Fam111a, Rps8, Penk, Slc25a4, Ddit4l, Tmed2, Zdhhc4, Emc10, Eif5, Gclm, Uba3, Pmpca, Xirp1, Ltap1, Cand1, Nfe2l2, Actn2, St3gal5,
Cox8b, Ndufb5, Alas1, Ttc19, Sypl1, Slc12a7, Mtus1, Cox7b, Acadm, Fhl1, Klc1, Ptpn11, Ddc, Slc16a1, Tmem126a, Folr1, Pnpla2, Sulf2, Mdh2, Ankmy2, Ndufb8, Scp2, Rbis, Actr10, Ndufs6,
Lgals3, Acot13, Ddx50, Lsm14a, Rsl1d1, Hk1, Cebpd, Carhsp1, Fam162a, Cox6a2, Plaat3, Trappc13, Cct2, Pde4dip, Mrps5, Mmp14, Akap17a, Ifrd1, Zfand6, Psma4, Eif4e, Rrad, Klf4, Nit2, Bag1,
Decr1, Enc1, Cs, Vdac3, Ckm, Dram2, Mrps30, Rps19, Pccb, Pgap6, Ppp1r3c, Gbe1, Vegfa, Hspb8, Arl8b, Ndrg4, Med21, Trim63, Ndufb11, Kdelr2, Rnase4, Ldhb, Cdc50a, Rbm39, Idh3a,
Cox5a, Cpt1b, Ndufa5, Lmcd1, Adora3, Dusp3, G0s2, Ubl3, Tceal9, Bud31, Mybpc3, Mtx2, Fahd2a, Wdr77, Nisch, Sik1, Tfam, Mrpl11, Rbm8a, Hnrnpk, Trak1, Chrac1, Dhdds, Ppargc1a, Rbm18,
Fat1, Ppfibp1, Chchd3, Atp5f1a, Memo1, Tnfsf12, Per1, Ttn, Manf, Psma5, Slain2, Tnni3, Ints13, Hmgn3, Selenoh, Thada, Dlat, Luc7l2, RT1-DMb, Rps6, Apoo, Bckdhb, Perp, Rpl35a, Ankrd10,
Fabp4, Rab6a, Rpl32, Fmc1, Auh, Atp5mf, Ppp1cb, Slc4a1ap, Rangrf, Ndufb7, Rufy1, Anapc5, Bri3, Ube2j2, Ywhah, Atf3, Ndufaf3, HIAT1, Ehd1, Fh, Gja1, Tmem11, Card19, Prdx1, Atp1b1,
Rpsa, Acox1, Dync1li2, Ndufs2, Ptp4a3, Nit1, Vdac2, Slc35f5, Mrpl42, Trak2, Asic3, Habp4, Usp28, Hikeshi, Ilk, Brox, Hdip1, Txnip, Psma2, Glul, Amfr, Dnajc15, Bpnt1, Qki, Ptcd3,
Dhrs7c, Hspa5, Enpep, Sorbs2, Cd63, Ube2b, Ccl6, Coq3, Mrpl18, Rbbp7, Psma6, Acat1, Adamts1, Cav1, Trim35, Bola3, Fgf9, Pacc1, Coa5, Tfrc

Down-regulated or lower (305):
Abcf1 Abhd14b Abi3bp Abra Acaa2 Acads Acsl1 Acta1 Acta2 Adamtsl4 Adprhl1 Ahdc1 Ak3 Akr1a1 Akr1b1 Alas2 Amhr2 Anxa2 Apln Araf Arid2 Atp5f1c Atp5f1d Atp5mc1 Atp5mc2
Atp5mc3 Atp5pb Bckdk Bpgm Brd2 Bsg C19h19orf53 C1h19orf12 Calm3 Casq1 Cavin1 Cavin2 Cavin3 Cbx6 Ccdc141 Ccdc80 Ccn2 Ccnd2 Ccng1 Ccz1 Cd74 Cdc42 Cdkn1a Cep85 Chmp6
Chst10 Ciapin1 Cidea Cipc Clns1a Clpx Clu Clybl Cnot8 Cnppd1 Col4a1 Col5a1 Col6a1 Col6a3 Coq10a Cox10 Cox7a2l Csde1 Csrp1 Ctdsp1 Dab2ip Dcn Ddx27 Ddx6 Dennd5a
Doc2g Dsp Dus1l Dynll1 Echs1 Efnb3 Ehd2 Ehd4 Eif3g Eln Fem1b Fundc1 Fxr2 Fyttd1 Gda Gfm1 Glod5 Glrx3 Gnb1 Gpx3 Grn Hadh Hbs1l Hcfc1r1 Hip1
Hipk2 Hmga2 Hopx Hrc Hspa8 Hspb6 Hspb7 Htra1 Ibsp Id1 Id3 Igfbp5 Igfbp6 Immt Inha Inpp5a Irf7 Irf9 Isg20l1 Itgb1bp2 Itm2c Ivd Jagn1 Jup Kcnt1
Kgd4 Kmt2b Lage3 Lamp1 Lamtor1 Ldha Ldhal1 Lgals3bp Lias Lmod2 LOC100125365 LOC120102456 LOC685548 LOC690109 Lrp1 Ltbp4 Lynx1 Lzts2 Macrod1 Maf1 Maged2 Map1a Marchf6 Mast4 Mbd3
Mdh1 Mfap5 Mfge8 Mgat3 Mgp Mlip Mmp2 Mpst Mrpl16 Mrpl27 Mrpl28 Mrpl9 Mrps24 Mrps25 Msl3 Msrb1 Myadm Myadml2 Mylk3 Napa Ncln Ndel1 Ndufa3 Ndufaf8 Ndufb10
Ndufs7 Nedd8 Neurl2 Nfib Nid2 Nlgn2 Npc2 Nploc4 Nrep Nsa2 Nudt4 Obscn Osbpl9 Oxa1l Pabir1 Pcmtd2 Pcolce Pcsk6 Pdk1 Pdlim3 Pdlim4 Pecam1 Pecr Pgam1 Pgk1
Phlda3 Phospho1 Pkdcc Pkig Pkp2 Pln Plpp3 Pmp22 Pmvk Pnrc1 Pofut2 Pole4 Popdc2 Ppa1 Ppp1r18 Ppp2ca Ppp2r1b Prph Prps1 Psmb10 Psmb7 Psmd3 Psme1 Ptgis Pyroxd2
R3hdm2 Rab3a Rack1 Ramp2 Rarres2 Rbm25l1 Rela Retsat Rexo4 Rhoa Rhoc Rnf10 Rnf114 Rock2 Rpl10a Rpl39 Rpl6 Rps10 Rps15 Rps20 RT1-Da Rtl8a S100a1 S100a4 Scn1b
Sdhb Selenbp1 Selenof Selenop Sema6a Serpinh1 Sert1 Sh3bgr Slc2a4 Slc48a1 Sln Smad5 Smtn Snw1 Sox18 Sparc Spink8 Sptbn1 Stx17 Sub1 Sumo3 Tagln Tardbp Tcf4 Tgfb3
Tgm2 Timp4 Tle5 Tmem14c Tmem256 Tmem38a Tmem82 Tns1 Tpd52l1 Tpm2 Tpm4 Tppp3 Trap1 Trim28 Trim72 Trpc4ap Tsc22d4 Tspan3 Tuba1b Tubb4b Tubb5 Ubqln4 Ucp2 Uqcrc2 Usp5
Vim Wbp2 Xpo7 Ybx1 Zfp36l1
